# PRSS16

Organism: Homo sapiens
Source: Harmonizome dataset LINCS L1000 CMAP CRISPR Knockout Consensus Signatures
Set type: gene perturbation
Association: gene-gene associations by differential expression of gene A following perturbation of gene B
Measurement: gene expression by L1000 assay

Increased expression (250):
LTF, RPS4Y1, S100A9, HBB, S100A8, LCN2, WFDC2, SELL, SORL1, S100A12, CCNA2, LGALS13, MNDA, ARID4A, CEBPA, FCGBP, SNCA, ALDH1A2, CCNG1, POLE2, RGS1, PBX1, PRDX2, SUB1, PCLAF,
AKAP7, DLGAP5, HSDL2, FABP7, ID4, KIF20A, PTCH1, CD2, NME4, ARG1, GSTA4, INSIG1, DHTKD1, OLFM4, MS4A3, S100P, SPON1, NCAPD3, BCHE, SELENBP1, RHOA, RNF130, FCN1, OLFM1, SPARC,
BCL11B, CETN2, PLAT, GPR65, PRC1, DLK1, ITM2A, BIRC5, RNASE2, DHFR, NTS, LRIG1, CD300A, MSX1, BEX1, PI3, CX3CR1, PPA2, KDM5D, PSIP1, CTSG, CPVL, CFI, CEACAM8, C7,
MCM6, ASRGL1, NELL2, IMPA2, CADPS2, LAPTM5, MS4A6A, BIN2, NRN1, SCD5, H2AX, IL18RAP, GYPC, CSTA, CD99, MANSC1, TACSTD2, GZMK, AMD1, SLC2A4RG, KRT10, PTTG1, ASCL1, TYRP1, LGR5,
ELP5, KLRB1, PRF1, NR2F2, DLD, CD302, NUCKS1, CDCA4, IL2RB, STOM, NIPSNAP2, SEPHS1, SRP72, LIG1, SCD, TRMT5, PUF60, GINS1, ANOS1, COQ2, TPX2, B3GNT1, MMP8, ITGAE, NKG7,
CNOT8, DHRS3, PTPRZ1, FYB1, TSPAN6, SLPI, PLBD1, LY86, TYROBP, RAD23B, MAD2L1, COMMD10, ALOX5AP, TMOD1, RNASE6, SET, SELENOP, PITPNC1, DNMT3B, OLR1, SMC2, SOX17, FCGR3B, SIDT1, SLC15A2,
RAD54B, GIMAP4, TMEM255A, ZMYND11, HADHA, LCP2, FGFR3, CAND1, PROM1, NCAPG2, PRKCQ, TARBP1, LEPR, SLC1A3, CASP1, DHCR7, NPM3, PLP1, MGAT4A, GZMA, CDH3, EIF1AY, CDH2, TAL1, PRKAR2B,
TDP1, DDX11, DDHD2, DEPDC1, SLC25A11, C3, RARRES1, KLHL23, ZNF204P, TARP, CANX, WWOX, CCNB2, LMNB1, SORD, CRYL1, DHRS9, LMO2, ASF1B, S100A7, TPM4, CST7, WWTR1, CD53, MAGT1,
B3GALNT1, PCYOX1L, THYN1, HMMR, RPS5, FBXO5, RHOH, HMGB3, HMBS, CTSH, S100B, KRCC1, DCK, NHS, SLC22A4, DCHS1, ELOVL6, KRT1, CD69, FBXW2, RBMX, PADI2, HBD, LAPTM4B, IRF8,
ACP3, ANP32E, PGM1, STMN1, ST3GAL6, GNAS, GANAB, SLC25A37, COPS4, NMU, TMEM38B, ATP5PD, TAF9B, HDAC6, SLC4A1, RMI1, HSPA14, GRIA2, ITK, ABCA8, JPT2, HAUS4, SPC25, HMGN2, CD200

Decreased expression (247):
HSPA1A, COMP, TM4SF1, SLC38A1, AMIGO2, KRT14, CCN2, CDKN1A, SSBP2, SPINK1, XIC, MVP, GPRC5A, H2BC5, KRT17, MT1X, GADD45A, RRAGD, SNAI2, HMOX1, PEG10, CYP1B1, INHBA, NFATC3, PLAAT3,
ECM1, GPNMB, PPP1R3C, ISG15, RFTN1, ADM, H2BC12, AMDHD2, IFI6, SDC4, BIK, STC2, SPOCK1, H2AC6, TXLNA, FHL2, H1-2, RRS1, PLXNB2, TSPAN4, SIK1, DNAJB2, PLEKHM1, TAGLN, THBS2,
CADM1, PRSS23, MT1G, COL2A1, SFRP4, ROBO1, OSBPL10, MICAL2, IER5, KRT7, IRF7, UPP1, SLC2A6, HSPH1, PARP12, TPSAB1, INPP4B, HSPA6, PLK2, SULT1C2, CRYAB, PXDC1, SOCS2, TYMP, SPRED2,
NEAT1, AEBP1, TIPARP, CTSA, SH3TC1, CYP27B1, SWAP70, ALB, SERPINA5, CNOT4, RRAGC, ARPP19, AREG, CLTB, MX1, GLS, ADIRF, ISG20, CYB5R1, CHAC1, LRRC15, RELB, LAMB3, EIF5B, IFI27,
PELI1, TP53I3, ACTA2, CD40, ASS1, AMOTL2, SQSTM1, FSCN1, SUPV3L1, SGCE, TM4SF4, PHLDA2, PAPSS2, THY1, LMNA, CHST15, RBM34, DUSP7, FADS3, NUPR1, DNAJB1, CD79B, TNFRSF12A, WARS1, ARHGAP29,
RRAGA, DRAM1, GBP2, CCNG2, COL10A1, PPP3CA, DUSP5, MT1E, SPATA20, PCDH9, MMP19, SLC20A1, RGS13, TFF2, TUBA4A, MT1H, COL16A1, ZMAT3, FN1, ASPN, PALLD, TGFA, STK26, IGFBP6, S100A2,
PHLDA1, GPR137B, KRT16, TUFT1, RRAD, TIMP1, PDGFC, CXCL13, RNF128, GBA1LP, TGFBI, LHFPL2, ENAH, SERPINB5, NCDN, RABGGTB, EFHD1, DKK1, VGLL4, ID3, ITGAV, ACAN, LGALS4, NPC1, SERPINE1,
SLIT1, FAM110B, CAMTA2, CXCL2, SOX9, PLXND1, FST, VPREB3, MYC, TPP1, GGT1, H2BC9, EIF6, DSP, CIAO3, IGF1R, LRPAP1, TCL1A, KRT81, NOTCH1, IGF2R, GSK3B, EMP1, KIAA0040, SCGB2A2,
CARD10, TRIB1, IFIT3, INHBB, EPHA2, HOXC10, ITGA3, BGN, CLEC3B, CRISPLD2, AIM2, C21orf91, GRK5, ATP6V1H, BLNK, BTG1, CD52, ZCCHC2, HACD2, ANKRD12, IL32, JUNB, SERTAD2, INA, IFIT1,
ASCC2, RASGRP3, MXRA5, LIF, GAREM1, THBS3, POSTN, CD9, MYRF, CMAHP, FSTL3, TIMP2, UBE2L6, PLAU, DACT1, SLC3A2, MCOLN1, EPS8L2, POLDIP2, IFIH1, TIMM22, PLEC

Link: https://ncbi.nlm.nih.gov/gene/10279
